CPC020 A549 6H-BRD-K50234570-10.0
Homo sapiens, Enrichr library LINCS L1000 Chem Pert

Set type: genes differentially expressed after treatment with a drug or compound
Resource: https://clue.io/

Up-regulated or higher (58):
SLC27A3, NPRL3, IL27RA, UBE2C, IGHM, ARID1A, AMACR, DICER1, SNCA, SOS2, AOX1, PHGDH, AP2S1, CETN1, KLHL21, CUL9, RELB, NTRK2, DYNLL1, LEPR, ADH5, COCH, ATP6V0A1, ABI3BP, ABI2,
BTBD2, CCDC91, GRID2, CYP2W1, MPC2, ITIH4, PIP4K2A, SPACA9, FRMPD4, MVB12B, ATP6V0E1, RRP1B, GFAP, MELK, NPY, PKP3, ARHGAP11A, KLF3-AS1, ZNF586, HSP90B1, WASHC3, CCL25, TFDP1, MRM1, SYTL2,
MNAT1, JAG2, CXCR4, GAPDH, IGFBP1, HSD17B11, JUN, TRIM13

Down-regulated or lower (91):
- FUT6 (fucosyltransferase 6)
- BNC2 (basonuclin zinc finger protein 2)
- ZNF79 (zinc finger protein 79)
- ACTC1 (actin alpha cardiac muscle 1)
- ANGPT2 (angiopoietin 2)
- NNT (nicotinamide nucleotide transhydrogenase)
- CDK10 (cyclin dependent kinase 10)
- ALDOA (aldolase, fructose-bisphosphate A)
- SPINK2 (serine peptidase inhibitor Kazal type 2)
- B3GALT1 (beta-1,3-galactosyltransferase 1)
- COPS8 (COP9 signalosome subunit 8)
- ZNHIT3 (zinc finger HIT-type containing 3)
- KCNJ12 (potassium inwardly rectifying channel subfamily J member 12)
- BZW1 (basic leucine zipper and W2 domains 1)
- NCK1 (NCK adaptor protein 1)
- CRYGA (crystallin gamma A)
- BET1 (Bet1 golgi vesicular membrane trafficking protein)
- AOAH (acyloxyacyl hydrolase)
- ALDH4A1 (aldehyde dehydrogenase 4 family member A1)
- ZNHIT6 (zinc finger HIT-type containing 6)
- ZNF10 (zinc finger protein 10)
- TMCO1 (transmembrane and coiled-coil domains 1)
- PGM1 (phosphoglucomutase 1)
- IDH3G (isocitrate dehydrogenase (NAD(+)) 3 non-catalytic subunit gamma)
- CHD8 (chromodomain helicase DNA binding protein 8)
- TNFRSF4 (TNF receptor superfamily member 4)
- DCPS (decapping enzyme, scavenger)
- ELK4 (ETS transcription factor ELK4)
- ALDH3A1 (aldehyde dehydrogenase 3 family member A1)
- GFUS (GDP-L-fucose synthase)
- DSP (desmoplakin)
- ZNF813 (zinc finger protein 813)
- NPBWR2 (neuropeptides B and W receptor 2)
- PTPRF (protein tyrosine phosphatase receptor type F)
- ATF7IP (activating transcription factor 7 interacting protein)
- CCDC92 (coiled-coil domain containing 92)
- EPS8 (EGFR pathway substrate 8, signaling adaptor)
- AIMP2 (aminoacyl tRNA synthetase complex interacting multifunctional protein 2)
- TRIB1 (tribbles pseudokinase 1)
- KAT7 (lysine acetyltransferase 7)
- TSPAN4 (tetraspanin 4)
- ZNF783 (zinc finger protein 783)
- DDR1 (discoidin domain receptor tyrosine kinase 1)
- ZNF862 (zinc finger protein 862)
- CD8B (CD8 subunit beta)
- DICER1 (dicer 1, ribonuclease III)
- DLGAP1 (DLG associated protein 1)
- CRB1 (crumbs cell polarity complex component 1)
- PRY (PTPN13 like Y-linked)
- FDFT1 (farnesyl-diphosphate farnesyltransferase 1)
- RAC2 (Rac family small GTPase 2)
- ZNHIT2 (zinc finger HIT-type containing 2)
- CDKN1C (cyclin dependent kinase inhibitor 1C)
- TAF6 (TATA-box binding protein associated factor 6)
- ARAP2 (ArfGAP with RhoGAP domain, ankyrin repeat and PH domain 2)
- RAI14 (retinoic acid induced 14)
- CD58 (CD58 molecule)
- CYP1A1 (cytochrome P450 family 1 subfamily A member 1)
- DPP6 (dipeptidyl peptidase like 6)
- EGLN1 (egl-9 family hypoxia inducible factor 1)
- ADCK2 (aarF domain containing kinase 2)
- CTRB2 (chymotrypsinogen B2)
- PPIC (peptidylprolyl isomerase C)
- PEBP1 (phosphatidylethanolamine binding protein 1)
- TMPRSS3 (transmembrane serine protease 3)
- CTNNA1 (catenin alpha 1)
- ZSCAN12 (zinc finger and SCAN domain containing 12)
- CHL1 (cell adhesion molecule L1 like)
- NPAS2 (neuronal PAS domain protein 2)
- HESX1 (HESX homeobox 1)
- PLXNA1 (plexin A1)
- AMDHD2 (amidohydrolase domain containing 2)
- EHMT1 (euchromatic histone lysine methyltransferase 1)
- CHD3 (chromodomain helicase DNA binding protein 3)
- COL10A1 (collagen type X alpha 1 chain)
- SLC5A6 (solute carrier family 5 member 6)
- AKR1C1 (aldo-keto reductase family 1 member C1)
- GTF2E2 (general transcription factor IIE subunit 2)
- CHCHD7 (coiled-coil-helix-coiled-coil-helix domain containing 7)
- BLOC1S1 (biogenesis of lysosomal organelles complex 1 subunit 1)
- PMP22 (peripheral myelin protein 22)
- CCND3 (cyclin D3)
- CASKIN2 (CASK interacting protein 2)
- CEP290 (centrosomal protein 290)
- CLEC1B (C-type lectin domain family 1 member B)
- ALDH9A1 (aldehyde dehydrogenase 9 family member A1)
- XBP1 (X-box binding protein 1)
- EIF2B3 (eukaryotic translation initiation factor 2B subunit gamma)
- MTCL1 (microtubule crosslinking factor 1)
- FUBP1 (far upstream element binding protein 1)
- MAP2K4 (mitogen-activated protein kinase kinase 4)
